Organism: Homo sapiens
Source: Enrichr library LINCS L1000 Chem Pert
Set type: genes differentially expressed after treatment with a drug or compound
Resource: https://clue.io/

Up-regulated or higher (50):
DOCK9, NOX1, ALG12, ECPAS, EVI5, ARFGAP1, IFI44L, IL27RA, PRAMEF11, NPRL3, CDKL3, ITGA8, ATP6V0A1, NPBWR2, SOS2, E2F1, LONP2, ZNF821, PRKCI, BCKDHB, NR4A3, KIF18B, EPS8, ATF5, PMP22,
IDH3A, IER3IP1, NR2F6, RARB, CCL17, ITGB3, ST3GAL6, ADCK2, CHRNA2, CBLL1, TBC1D1, ALPK1, BAX, ALMS1, ECEL1, ZBTB24, ABCC3, MARF1, IDH3G, DLGAP4, LAMC3, LHCGR, PRR16, AQP4, PNLIPRP2

Down-regulated or lower (93):
LIPA KLHL21 SMNDC1 ARID3B CALU GUCA1A PRB1 IGHM ABCA1 STAT5B CTF1 WDR26 BBS9 USP14 SLC38A6 FUBP3 ARSL USP6NL KIF14 PSPH ATP6V1C1 CD5 EDNRB COL9A2 MATR3
PAXBP1 CTRL OSGIN1 PLXNA1 HDAC6 EML3 PLSCR3 CCDC33 HLA-C PVRIG HSPH1 MELK PPP1R17 COL8A1 BCR PSMA7 MOK FKBP4 PRC1 BAHCC1 LPGAT1 ADAM11 RFX5 CIB2 CENPC
CHI3L1 ADH5 HFE CREBZF MTERF3 DNAJC1 DERA ABCF1 ZNF586 ARHGAP25 SLC22A1 DOC2B CYLD EGFR FLAD1 PLXDC1 IL4R NOSIP CCR2 GJB1 DMAC2L BMP15 ANGPTL2 CENPF FBXL12
GOLGA2 DR1 EED RAB3GAP1 SLC52A1 HROB SH3BP5 HLA-B WASHC5 FAM149B1 CSTF2T DAB1 FZD8 BCAN FUT3 CASP3 SIKE1 BTG3

Set: CPC006 A375 6H-16-hydroxytriptolide-0.08
